# NR2F6 knockdown 96h HCC515

Organism: Homo sapiens
Source: Enrichr library L1000 Kinase and GPCR Perturbations
Set type: genes differentially expressed after knockdown, knockout, mutation or overexpression of the named gene
Resource: https://clue.io/

Up-regulated or higher (300):
AAK1, ABCG5, ABHD6, ACVR1B, ADAM18, ADAM30, ADGRE1, ADGRF1, ADPGK, ADPRH, ADRB1, AKAP6, ANKRD26, ANKRD34C, AOC2, APLNR, APOF, ARHGAP26, ARHGAP28, ARL15, ART4, ATAT1, ATP6V0A2, AVPR1A, AZGP1P1,
BAIAP2L2, BEAN1, BFAR, BLVRA, BMP8A, BRD7P3, BRWD1, CAMK2G, CARD14, CATSPERG, CD28, CDH20, CDKL2, CDKN2A-AS1, CEBPA, CEP152, CFAP46, CFAP74, CIAO1, CLPX, CNGB3, CNNM2, COL19A1, COLQ, CPVL,
CRYBA1, CTAGE11P, CYLC1, CYP19A1, DCHS2, DDX51, DENND3, DMD, DNAH3, DNAJC28, DNM1, DPF1, DTNB, DUSP6, DUSP7, EIF5A2, ENTPD6, EPB41L4A, EPHA5, ERBB3, ERC2-IT1, ERICH1, EXOSC7, FAM204A, FAN1,
FAT1, FBXW10B, FLRT1, FMO6P, FOXE1, FOXRED2, FRMD4B, FRS3, FZD7, GABRA3, GAPVD1, GEMIN6, GFRA3, GHR, GLE1, GLUD2, GNAI1, GNAO1, GPR135, GPR173, GPR25, GPR45, GRIA3, GRIK3, GRIN2D,
GRIP1, GRM7, GYS2, H1-1, H2BC12, H3C1, HCRTR1, HEMK2, HEXA-AS1, HGFAC, HOXC13, HR44, ICMT, IDI2-AS1, IFNA2, IFNA21, ITGA9, ITGB5, ITIH4, ITSN1, JPH2, KCNA2, KCNA3, KCNC3, KIF1C,
KIF25, KIF3C, KIF5C, KIR3DX1, KLF17P1, KMT2D, KRT38, KRT75, LCOR, LHX5, LILRA2, LILRP2, LIMD1, LINC00115, LINC00328, LINC01565, LLPH, LOC100131510, LOC100131825, LOC100506469, LOC282997, LOC730227, LRRC37BP1, MAGEB1, MAGEC2,
MAGEC3, MAMLD1, MASP2, MGAT5, MGC4859, MICAL1, MILR1, MIR600HG, MLL4, MLXIP, MOCS3, MOGAT2, MYLK, NBR2, NCOA6, NECAP1, NEIL1, NF1, NFKBIE, NFRKB, NFX1, NOD1, NOS3, NPHP4, NPY2R,
NR2C1, NR2C2, NRXN3, NSD3, NUDT13, OAZ3, OPN1SW, OR1F2P, OR52A1, OR7C1, OR7E19P, OSGIN2, OTC, OTOF, OTUD4, P2RY6, PALB2, PARP11, PART1, PCDHA5, PCDHGA11, PFN1, PHEX, PHLPP1, PI4K2A,
PIDD1, PLA2G2E, PLP1, PNKP, POM121L2, PPARD, PPARG, PRAMEF11, PRKAA2, PRKAG2, PRO2964, PSME4, PTGS2, PURG, PVT1, QPCTL, RAB3D, RAC2, RAPGEF2, RASAL2, RASGRF1, RBM19, RDH16, RERE, RGS12,
RHEB, RLBP1, RNF24, RNFT1, ROBO4, RPL27, RPL7, RPS13, RRH, RRN3P1, RRP12, RUNX2, RXFP3, SAA3P, SAA4, SAMD4A, SCAND2P, SCARB1, SCIN, SCUBE3, SEC14L3, SENP3, SETD2, SETDB1, SGSH,
SH2D3C, SLC1A4, SLC4A5, SLIT3, SMAD9, SMG6, SMG7, SNRNP200, SNX29, SORBS1, SORBS3, SOX14, SPDEF, SS18L2, SSX3, SSX7, ST3GAL5, STIMATE, STX17, SVEP1, SZT2, TAOK3, TAS2R8, TBCD, TCP10L3,
TEX13B, TEX41, TLR4, TMOD2, TMPRSS15, TRAF3IP2, TRPM6, TSBP1, TSPY1, UBR2, ULK4, UPF3B, URB1, VPS50, VPS53, WNT1, WRNIP1, ZBTB40, ZCWPW1, ZFP2, ZNF214, ZNF280A, ZNF280B, ZNF343, ZSWIM1

Down-regulated or lower (300):
RANBP1, GJA1, CPSF7, INKA2, MAPK11, CHERP, CENPO, PKD1, FBXO24, ZNF221, KCNJ5, LOC100130741, COPE, EXTL3, SLC12A4, KXD1, CPLX2, EYA3, CNTFR, AGMAT, BTBD7, THRA, EMX1, GNAT1, SGCB,
CACNB1, GJA8, NDUFAF5, PLEKHH3, ZFP64, NUP54, GCNT4, CCL24, PDX1, PADI4, U2AF2, DDX49, USP22, EPO, NR2F6, ID2B, MBL1P, CREB3L1, ROCK1, ADRA2C, FGF22, PSMC1, HMGN2, ACTL7B, PTPN1,
POM121, ZNF550, DNMT1, PGLS, CDC45, CFL1, GHRH, FAM32A, DICER1, SMAD5-AS1, POLG, CLOCK, MAU2, FKBP8, SSTR2, LETM1, TCP10L, MGAT3, REPS1, SSTR1, DPYSL4, APPBP2, PCDHGB6, TNRC6B, NMBR,
TUBB7P, ZBTB7C, ELL, AGK, SERPINB10, SYCP1, NECTIN1, PLCH2, CDKL5, GRAP2, DCAF15, ANKS1B, NR6A1, OCEL1, SIK2, YJU2, CD7, TAS2R4, CCDC9, TRPC3, PCDHB17P, IRF4, PCCA, TRBV10-2, PDC,
TAF9B, PRKN, TTC23, CHRNA6, AMN, RPS16, HNF1A, CDK13, ASMT, CCDC71, RPL18, HMX1, PQBP1, SFI1, BCAT2, IBA57, DIAPH2-AS1, BICDL1, ZC3H7B, UBE2L3, BABAM1, ELAC1, RPL7A, MTMR8, CDC6,
SMIM8, NEUROD4, CDH15, NOCT, TBC1D19, MC1R, ZBTB7A, HACL2, MMP24, ULBP1, TRIM48, PLOD3, GCM1, RNF17, PPP2R5E, TRPC4, MXD4, ZFTRAF1, NUDT7, TYMS, NHERF4, LOC100507630, TONSL, CHRNA10, LMTK2,
MYRF, HNF4A, MYCNOS, RBP3, DOC2B, NCAPH2, DLD, RPH3A, MSH4, TNPO3, ZNF155, F2RL3, CDC20, NPFFR1, PDE1C, NRF1, SMIM7, SLC5A12, KSR1, ANP32CP, POU6F1, CCDC106, LZTS1, AMELX, FSTL4,
MARK3, SLC22A6, NAT8B, PHF7, FN3K, NHLH2, THAP7, ZIC4, PRDM11, NPAS1, PCGF1, PAX7, TINF2, FASLG, TNNI3K, DBP, TRAV8-3, TLX2, FOXD3, EIF4EBP2, ARR3, DOT1L, SLC9A3, GMEB1, CIB2,
WIZ, FLJ11710, CEBPE, ITGAE, PTH1R, LILRA4, RAB3A, MSH3, NFKBIL1, PDK2, TCEAL1, PRDM12, PKN1, FBXL6, NEU2, VWA7, PRKACG, HTR1D, RFC1, CD244, CPLANE2, PDE6A, TSKS, DLGAP2, CINP,
LCN1, FUT5, CD101, NT5C, NHEJ1, PDE6H, FAM76A, GRM4, GLP2R, MED27, UNC45A, GHSR, MAP3K13, TES, ARMC7, MPL, ZNF250, PKNOX1, RREB1, KLHL1, C3orf36, RGR, PCNA, C1orf35, DDA1,
PNPLA2, CACNA2D1, LUC7L2, JUND, RAP1GAP, CHRNB4, LOC57399, RFXANK, TMEM109, PLD2, CRCP, CCHCR1, WDR25, C13ORF41, TBC1D29P, SPAG8, LINC01711, LRRC14, MYO7A, RAPSN, AAMP, PSMB2, H2AC15, SEMA6B, ZNF79,
PRUNE1, HDAC2, CYP2A7P1, RARB, ZNF235, LY6G6E, MRTFA, IFNA16, B3GALT4, GADD45GIP1, CCDC28B, PPP2R1A, CROCCP3, TTC38, TMEM209, AMELY, NDUFB7, TCEAL4, ONECUT1, ETV3, HNF4G, NCR2, ZNF34, GMEB2, ZNF10
